Organism: Homo sapiens
Source: CM4AI KOLF21J CRISPRi Gene Perturbation Atlas, Harmonizome

Up-regulated genes (203):
ABCA8, ABCG5, ACTG2, ADAT3, AGR2, ALAS2, ALB, ALDH3A1, ANGPTL3, APOBEC4, APOC4, AVPR1B, BEX3, BMP3, BRDT, BTBD6, C16orf78, C2CD4D, C3AR1, C8orf48, CACNA1S, CAMK2B, CATSPERH, CCAR2, CCDC197,
CCNA1, CD33, CD8B2, CDC25A, CENPO, CES5A, CFAP97, CGB2, CH25H, CIAO1, CLEC18B, CLEC4E, COA5, COX18, COX7B2, CPNE6, CSAG3, CXCL14, CXorf65, DAD1, DDHD2, DEPP1, DPRX, DUSP1, EDAR,
EIF2S3B, ENTPD5, ETFA, F5, FABP1, FAM186A, FAM3C, FBXO2, FCGR2B, FOXA2, FOXG1, FOXJ1, FRMD1, FRMPD1, GARIN4, GATA2, GCOM1, GDF15, GIPC3, GJA3, GPR85, H3-5, HGF, HLA-DPB1, HMCN2,
HMGCL, HORMAD2, HPR, IGFL2, IL5, INSL3, ISL1, KCNJ15, KRT80, LMNTD1, LOC107986837, LRRC15, MACF1, MAGEF1, MARVELD3, MDM2, MEF2C, MMEL1, MMP13, MOS, MPL, MRPL34, MSANTD5, MYO16, NANOS3,
NAT8, NDUFA3, NEUROD4, NME4, NPAT, NSG2, OLIG1, OLIG3, OPALIN, OR2B2, OR4D2, OR4M2, OR52A5, OR52E5, OR8B8, OXTR, PAGE2B, PCDHA7, PF4V1, PHF10, PHF24, PHLDA3, PLAAT4, PLEKHG7, POF1B,
PPDPFL, PPP3CC, PRPSAP1, PRRX1, PSAPL1, PTGER4, PTGFR, PTGR3, PTK6, PTP4A1, PTPRC, RAB44, RBBP6, RESF1, RGS4, RIBC2, ROBO4, RXRG, S100P, SAP18, SCML4, SIGLEC9, SLC10A5, SLC12A3, SLC12A5,
SLC25A5, SLC2A11, SLC32A1, SLC39A2, SLC46A2, SLX1A, SMIM14, SMKR1, SPANXB1, SPATA31E1, SPEGNB, SPINK6, SPINK9, STAB1, STMP1, SYT15, SYT16, SYTL4, TAS1R1, TAS2R41, TBC1D26, TBC1D28, TCERG1L, TEX19, TF,
TLR3, TM4SF5, TMCC2, TMEM37, TMEM52B, TMPRSS7, TNFRSF19, TNIP3, TPTE, TREX2, TSSK1B, TTPA, TUSC1, UBA3, UBE2NL, VCX3A, VWA3B, WDFY4, WNT8B, XBP1, XKR7, ZCCHC12, ZFP57, ZNF136, ZNF331,
ZNF804A, ZNF813, ZNF831

Silenced gene: WFIKKN1
